Set: Thioguanine-24 mg/kg in Corn Oil-Rat-Spleen-1d
Species: Rattus norvegicus
Database: Enrichr library DrugMatrix
Set type: genes differentially expressed in rat or human cells and tissues after a compound
Resource: https://ntp.niehs.nih.gov/drugmatrix/

Up-regulated or higher (287):
Gabarap Rnpep Uhrf2 Gdi2 Lypla2 C1h9orf40 Adgre5 Aif1 Rps3a Cxcl11 Fundc1 Rnase4 Snw1 Cblb Stap1 Dennd2b Gsap Cd53 Trappc13 Cxcl12 Stard7 Ldhal1 Nnt Cnpy3 Hip1r
Pan3 B3GNT1 Itm2c Cxxc5 Osbpl9 Pnrc1 Tsen34 Rnf130 LOC366772 Ergic1 Tpt1 Ncoa1 Fam193b Bzw2 Clec4a3 Arhgap45 Hif1a Kmt2c Sypl1 C1qa Ip6k1 Nek9 Ceacam9 Tent2 Pecr
Fcna Rps15 Serpini2 Ctla2a Pnpla2 Shmt2 Txnip C17h6orf62-ps1 Acsl4 Rack1 Diaph1 Btbd1 Nek7 Slco2b1 Fbh1 Loxl1 Ppp1r18 Tpm2 Myh9 Os9 RT1-Da Zfp36l1 Ptpn11 Rassf5 Rnps1
Vdac2 Dnase1l3 Icam2 Rpl10 Cav1 Anxa1 Skap2 Eif5 Dyrk2 Cdc50a Rere Rbbp7 Fcgrt Ddx42 Fat1 Acp5 Pgam1 Cfl1 Wipf1 Cd44 Maf Smg1 Ezr Aldh3a2 Copa
Bri3 Dnaja2 Gpsm3 Ifngr1 Ybx3 Rpsa Tcp1 Pcolce Tada1 Cdipt Ppp2cb Psmd2 Rps20 Lamp1 RT1-DMb Gstp1 Mxd4 Sdcbp Ninj1 LOC100125365 Id3 Ramp2 Ptcd3 Hnrnpm Mgp
Tcf7 Zfp36l2 Cpb1 G3bp2 Plcg1 Jak3 Ddx54 Runx1 Ltbp4 Akt1 Prelid1 Cnp Ermp1 Ece1 Dync1i2 Ets1 Zfx Fgl2 Psmd11 Dusp7 Cd37 Prr13 Slpi Niban2 Ttyh3
Atp5mc2 Cnot10 Cdk11bl1 Ptpn6 Rps8 Trim5 Tatdn2 Flna Psmb9 Shisa5 Rasa3 Sec31a Cept1 Abhd8 Atrnl1 Septin9 Cox5a Sptbn1 Pfdn5 Laptm4b C1h19orf12 Cisd1 Dnpep Inpp5b Notch2
Glul Irf2bpl Cib1 Atp6ap2 Ube2z Dus1l Nrep Jchain Sorbs2 Etnk1 Rpl10a Chd3 Vamp4 Tspan3 Egln1 Cln6 Pcbp1 Cdv3l1 Il2rg Akr1a1 Calm3 Rab29 Vcam1 Hmox1 RGD1563521
Secisbp2l Ivns1abp Clk4 HIAT1 Impact Mphosph8 Abi1 Pon2 Tns1 C1qbp Selenop Slc40a1 Arhgap27 Dab2ip Abi3bp Eln Rps6 LOC120101643 Ankrd13c Gpx3 Stk38 Tmem43 Col4a1 Tln1 Sh3bgrl3
Ppfibp1 Selenow Snrpel1 Mfge8 Fbln5 Il16 Smap2 Pttg1ip Fmnl3 Grn Tln2 Ddx21 Laptm5 Trim27 Wdr1 Arap1 Pik3cd Snx5 Macroh2a1 LOC641523 Slc38a2 Calm2 Vegfa Srsf11 Rtn1
Cavin3 Psme1 Arrb2 Acaa2 Hnrnpk C1qc Mrfap1 Sparc Msl2 Rab4b Septin1 Cdh1 Septin4 Uba2 Clu Ankrd10 Cp Ccl6 Arl8b Ubl3 Dock8 Vps72 Tyrobp C1qb Stk10
Arhgef18 Vdac3 Arf4 Clps Baat Pnp Acyp1 Npy Mbtps1 Ranbp9 Dusp3 Zfc3h1

Down-regulated or lower (313):
Pcsk7, Fech, Papss1, Sdf2l1, Rpl32, Bcas2, Kcna2, Slc7a12, Tram1, Lyz2, Farsb, Cenpt, Zbtb7a, Trir, Hmgn1, Eif5b-ps1, Ptpn7, Slk, Capn15, Foxa3, Cpeb4, Ccng1, Pkd2, Ncapd2, Tpsb2,
Usp2, Sft2d1, Srrm2, Adora1, Zcchc7, Jun, Eif4e2, Psmb7, Top1, Rps10, Micos10, Cks2, Fam117a, Hmga2, Gsta2, Gypc, Chd4, Mpst, Rpl29, LOC120102456, Glod5, Cdk1, Tfrc, Ndufa3, Stmn1,
Atad2, Nop10, Mag, Dynll1, Larp4b, Anapc2, Pycard, Fam89b, Inhbe, Rpl6, Creg1, Pabir1, Mpp1, Dazap1, Bnip3l, Cyb5a, Rrp7a, Tacr1, Chst10, Leng9, Alad, Nap1l1, Gata1, Ssna1, Sod1,
Hmgb1, Txn1, Pgls, Adora3, Psmb4, S100a4, Hemgn, Cycs, Eif3g, Faap24, Creld2, Rps19, Carhsp1, Rpl12, Tardbp, Ciao2a, Cops9, Plac8, Sub1, Tmem14c, Psma6, Sars1, Vps51, Mbd3, Eif2s2,
Tnfsf12, Arhgap11a, Hipk1, Dut, Manf, Lsm5, Mrpl18, Tubb4b, Polr2i, Dek, Mgat3, Eef1b2, Cox7b, Mybl2, Pld2, Ube2l6, Hspa5, Ca2, Pklr, Ctsz, Npm1, Sstr2, Atp5f1d, Prf1, Acta2,
Bpgm, Luc7l2, Dot1l, Ppm1f, Foxn3, Cnn2, Ypel4, Gadd45a, Dohh, Cndp1, Setd1a, Cox7a2l, Atp1a3, Hectd1, Asic3, Dusp2, Sms, Ifrd2, Erp29, Dnajc9, Abcb10, Bola3, Nedd4l, Ctsh, Eef1e1,
Nop53, Spop, Cd74, Adra1b, Mmp14, Tagln, Anapc11, Hspe1, Hmbs, Rps7-ps20, Rpl13a, Ubl4a, Rpl23, Nlgn2, Mrpl53, Mki67, Haus4, Atp5mf, Rrm1, Spc24, Fth1, Eif3h, Angel2, Hmgb2, Lgals3bp,
Isca1, Csrp1, RBMXRT, Smco4, Akap4, Tbca, Rnaset2, Ndufb8, Ybx1, Tnf, Myo9b, Emb, Alas2, Urah, Eif2s1, Ssr3, Mmp2, Wbp2, Nptxr, Ran, Rpl35a, Gda, Gpha2, Rsad2, Orm1,
Tacc3, Abtb2, Cavin1, Kel, Cyp1a1, Dhrs1, Ypel3, Tmem256, Alpk3, Sdhb, Kifc1, Racgap1, Slc48a1, Cdkn2c, Gclm, Trak2, Katnbl1, Ucp2, Asns, Urod, Stradb, Minpp1, Ibsp, Ppp4r3a, Lig1,
Bach1, Samm50, Psma4, Pola2, Slc16a1, Nfe2, Rab8b, Prdx2, H2az2, Hrg, Tubb5, Fn3k, Spon2, Rexo2, Psmb3, Rfc3, Prdx1, Stx1b, Gldc, Atp5mc3, Bin1, Ddx39a, Arf5, Capn9, Rps17,
Srd5a3, Prph, Incenp, Sert1, Cdr2, Popdc2, Raly, Dapk1, Tsc22d4, Stmp1, Rps11, Banf1, Psma2, Lyar, Gatad2b, Pgap6, Cdca8, Hrk, Hk1, Pts, Ddx24, Prc1, Ly86, Eif3a, Fem1b,
Khk, LOC685020, Vipr1, Asxl1, Cotl1, Atp6v1c1, S100a9, Nxt1, Med1, Pck2, RGD1564906, Pilrb2l2, Ccna2, Pip5k1c, Copb2, Swi5, Slc4a1, Pth2r, Fbl, Mkrn1, LOC685548, Atp5mc1, Pcna, Rec114, Scn4a,
Kcnn4, Lage3, Ddx6, Atp5f1c, Rhoc, Xpo7, Prpsap2, Snx3, Hfe, Dhrs11, Smad5, Alox15, Rai14
